Organism: Rattus norvegicus
Source: Enrichr library TG GATES 2020
Set type: genes differentially expressed in rat or human cells and tissues after a compound
Resource: https://toxico.nibiohn.go.jp/english/

Genes (337):
Plek2, Ptprk, Nap1l1, Ugp2, Fgl2, LOC134484068, Cyfip2, Lox, Cdpf1, Hmgcl, Spmip11, Crat, Gulo, Mad2l1, Ccdc77, Slc27a2, Adh4, Spink1, Cdca3, Miox, Acot9, Eci1, Bbs2, St3gal1, Hspb1,
Resp18, Me1, LOC501038, Acbd6, Dtymk, Ugt2b, F5, Igsf10, Rap2c, Mafb, G0s2, Orc3, Mknk2, Arpin, Dhdds, Idnk, Yars2, Ccnb1, Bphl, Ripply1, Mgat4b, Fam151b, Nat8, Kif22, Cyp1a2,
Abhd1, Ablim3, Vldlr, Igfals, LOC100909491, Hbb-b1, Tsc22d1, Mgll, Acsl3, Arhgef28, Asns, Mettl15, Strbp, Rbp2, Cdc20, Slco1b2, Lss, Acat1, Slbp, Pex19, Fabp3, Adh7, Ssx2ip, Nudt2, Rt1-ec2,
Mbp, Cd46, Abhd3, Cenpw, Ift172, Fpgt, Edil3, Cpt1b, LOC102550606, Pter, Acmsd, Sgcb, Adam22, Saxo6, Hadhb, Gde1, Cyp4v3, Serpina7, Ifitm3, Ccna2, Kgd4, Hsd11b2, Dmac2l, Cyp2j4, Metap1d,
Cldn25, Nubpl, Acot8, Tmem87b, TIC1, Tmem120a, Mup4l1, Ift57, Odf2l, Polg, Abcg8, GM14744, Dab1, Gstm7, Urad, Cyp2t1, Fzd4, Suclg1, Fgl1, Ttc32, Fetub, Ca1, Axl, Ehhadh, Decr1,
Cimap1b, Wfdc3, Rtn4rl2, Gfra3, Plgrkt, Fads1, Stn1, Slc66a3, Ttk, Crem, Slc46a1, Nutf2, Clec4f, Vwa8, Cpt2, Apoa5, Styxl1, Timm10b, Impa2, Lyrm2, Zdhhc2, Psmd14, Lrpprc, Pdcd4, Slc17a4,
Lztfl1, Acot1, Acadvl, Hltf, Ociad2, Acad11, Fmo1, Acot3, Zwint, Csrp1, Praf2, Hsdl2, Acsm3, Hscb, Aqp7, Jund, Pon3, Ak1, Glyatl2, Abhd2, Tusc3, Slc2a5, Cacna2d3, Qpct, Dimt1,
Abcg5, Ap1s2, Ift25, Acaa2, Tcea3, Syf2, Sugct, Extl1, Aqp3, Mki67, Elovl2, Dio1, Prodh1, Zfp800, Ccnb2, Isoc2b, Mid1ip1, Rnls, Poteml2, Sdc1, Aldh1a1, Csrp2, Rell1, Decr2, Spc24,
Neu2, Crybg2, Papss2, Tk1, Slc13a4, Cdkn3, Meis2, Tstd1, Skil, Slc16a10, Pdzph1, Pnn, Ddhd1, Ndufa3, Serpina11, Fzd1, Adtrp, Mgme1, Pnpla3, Paqr9, Camk2d, Atf5, Ghitm, Vnn1, Thnsl2,
Insig2, TCPM1, Inhba, Hsd11b1, Mnd1, Hadha, Rdh5, Pex11a, Ca3, LOC100911946, Stac3, Prkcb, Kntc1, Alox15, Apcs, Eci2, Pttg1, Hsd17b4, Aspm, Mrps18b, Cidea, H6pd, Cxcl9, Palm2akap2, Zmym2,
Fabp7, Tmem14c, Zdhhc23, Slc17a3, SUPT3, Hmmr, Irs2, Sri, Fabp5, Hps6, Serf1, ZFP750, Gsta3, Cyp17a1, LOC100912602, Adig, Hacl1, Mcrip2, Bche, Kifc3, Cyp2d4, Raph1, Birc5, Awat1, Psma7,
Knstrn, Inhbe, Mtap, Slc26a1, Crot, Hdc, Ugt2b34l1, C8h11orf65, Cmtm6, Acacb, Adss1, Tspo, Aig1, Nrep, Arhgap23, C13h2orf76, Bub1, Cemip, Hibch, Heatr4, Cacna1f, Bmf, Pmm1, Coa5, Sbspon,
Zscan5b, Pus3, METTL7A1, Pklr, Lrp5, Srd5a1, Slc25a20, Acot4, Pctp, Rtn4, Slc22a8, Scd, Fads2, Gcdh, Acot2, Bmp8a, Aco1, Ccdc62, Cyb5b, Marveld1, Nsmce1, Tpm2, Cadps2, Cbx1, Aldh1l2,
Asb5, Parvb, Aldh5a1, Tkfc, Apoa4, Cyp4a3, Slpi, Cyp4a1, Gpx2, Glt1d1, Acyp2, Ech1

Set: 3d CFB
